# 3d TC

Organism: Rattus norvegicus
Source: Enrichr library TG GATES 2020
Set type: genes differentially expressed in rat or human cells and tissues after a compound
Resource: https://toxico.nibiohn.go.jp/english/

Genes (63):
Acss2, Akap8l, Alox15, Apol7a, Aqp7, Asf1b, Aspm, C10h5orf15, Cd5l, Cdc25b, Cenpf, Chn2, Cyp51, Cyp8b1, Dhcr7, Dynlt3, Ebna1bp2, Elovl6, Fads2, Fdft1, Fdps, Glyatl2, Hbb-b1, Hes6, Hmgcr,
Hmgcs1, Hsd17b7, Hyal3, Idi1, Ifgga2l1, Igfbp2, Itga1, Kif11, Lox, Lss, Mlxipl, Msmo1, Mup4l1, Mvd, Mvk, Ncaph, Nhsl3, Nuf2, Nusap1, Poteml2, Prc1, Rrbp1, RT1-CE5, Rt1-ec2, Sack1d,
Sc5d, Sdr39u1, Shcbp1, Slc27a5, Sqle, Sv2b, Tbc1d9, Tm7sf2, Top2a, Tuba4a, Uba5, Ube2c, Ythdf2
